Organism: Homo sapiens
Source: Harmonizome dataset Tahoe Therapeutics Tahoe 100M Perturbation Atlas
Set type: drug perturbation
Association: gene-drug perturbation associations by differential expression of gene following drug perturbation
Measurement: gene expression by RNA-seq

Increased expression (100):
PDE4D, PDE4B, EGFR, AHNAK, BMP10, EEF1A1, PDGFC, ANXA1, FER1L6, SOX6, ZNF608, MYO5C, HDAC9, RPL3, ALDH1A2, RPL4, DYNC1H1, HSPA8, GLI3, PRELID2, DUSP4, SPTAN1, SDK1, EZR, N4BP2L2,
APLP2, PRG2, GLI2, MACROD2, GALNT5, PPP1R15A, INTS6, MICAL2, ENO1, SLC9D1, TSC22D1, SAMD4A, ARID5B, TRIOBP, GBE1, RAB27B, IRS1, SMAD3, ENO2, ZNF438, TFCP2, MCL1, NCEH1, MACF1, RPS6KA3,
SYNE2, EFNA5, PRUNE2, AGAP1, SPTBN1, TGFBR3, BMP2K, PLK2, CRPPA, CRIM1, CITED2, CPNE1, TEAD1, NPAS2, CLIP1, ZEB1, AMOTL2, SPATS2L, GPD2, HIVEP2, ANKS1B, SORBS2, SHROOM3, PCNX4, EIF4B,
CD93, MYO5A, ANO1, NAB1, POTEF, ARMH3, APP, YLPM1, KANK1, FBXW11, FOXP1, XIRP2, ARHGEF11, TXK, DNMBP, TRIP12, PDE7B, MYEOV, UBR4, CFAP44, MSRB3, SLC60A2, GOSR2, GLIS3, SMAD6

Decreased expression (100):
PTMA, GAPDH, HSPA5, HSP90B1, RPS6, TPT1, ERO1A, RPL35A, GOLGA4, S100A6, PABPC1, RBM39, ZNF292, RPS8, SSBP2, RBPJ, B2M, PFN1, RPS19, PNISR, EVI5, RPLP1, RPL34, RPL9, RPL13A,
GNAS, WSB1, RPL12, RPS23, RPL37A, NAMPT, MINDY2, RTN4, CALM2, ROCK1, NUCKS1, RPLP2, RPL26, TMSB4X, GARS1, FTL, RPL19, RPS25, RPLP0, SMC3, RPS27A, RPS24, ARID4B, QKI, TMSB10,
KDM3A, EML4, RPL11, TAF1D, ZFAND3, RPS3, RPL36, NAP1L1, RPL7A, RBM25, ITGB1, EIF1, TNFRSF11B, CDC73, RPL31, RPL32, SEPTIN7, MT2A, TXNIP, USP3, HSPA9, RPS21, PHIP, HSPD1, RPS11,
JMJD1C, KMT2E, RPS12, SCAF11, RPS13, SMNDC1, CACNB4, CCNL1, P4HB, MAP4K5, UBR5, TPI1, HMGA1, FBXO11, RPL8, S100A9, TFG, ADAM9, DLG1, ARL6IP1, KHDRBS1, MAP3K2, PRRC2C, COG5, PTBP2

Gene set: ETC-206_SNU-1
ETC-206 perturbation in SNU-1 cell line (Tahoe Therapeutics)
